# SA-1472514

Organism: Homo sapiens
Source: Enrichr library LINCS L1000 Chem Pert Consensus Sigs
Set type: genes differentially expressed after treatment with a drug or compound
Resource: https://maayanlab.cloud/sigcom-lincs/#/Download

Up-regulated or higher (243):
ABCA8, ABCG2, ACTB, ACTN1, ADH1B, AK4, AKAP12, AMBP, ANXA1, ANXA4, APOA1, APOB, APPBP2, ARL2BP, ASS1, BAD, BCAT1, BST2, C1R, C1S, C3, C7, CA2, CALD1, CASP8,
CAV1, CAV2, CAVIN1, CD53, CD58, CD69, CDO1, CES2, CFB, CFH, CFI, CHST2, CLU, CNN3, CRK, CRYAB, CSRP2, CTNNB1, CX3CL1, CXCL10, CYBA, CYBRD1, DEPP1, DIXDC1, DKK1,
DMD, DNTT, DOK5, DPYD, DUSP5, EFEMP1, EIF2S3, EIF5A, EMP3, ENPP2, ETFB, ETHE1, ETNK1, F2R, FASTKD5, FEZ1, FHL1, FOLR1, FRZB, FTH1, FXYD3, FXYD6, G0S2, GABRP, GALNT6,
GAP43, GATA6, GATM, GNAS, GPRC5B, GPX3, GPX4, GSTA1, GSTM3, HERC5, HLF, HNRNPL, HP, HPRT1, HSD11B1, IFI27, IFI30, IFI44, IFI44L, IFI6, IFIT1, IFIT3, IFIT5, IFITM1, IFITM2,
IFITM3, IGF2BP3, IGFBP1, IGFBP2, IL1R1, IL6ST, IQGAP2, ISG15, ITGA6, ITPRID2, KCNJ8, KIF14, KLF2, KLF9, KLK11, KMO, KRAS, KRT13, KRT19, LAMA4, LAP3, LCN2, LDHA, LECT2, LEPR,
LGALS1, LGALS3BP, LGALS8, LITAF, LMO2, LPAR6, LPL, LY6E, LYN, LYPLA1, MAGEB2, MAOB, MBD2, MCAM, MDK, MECOM, MEIS2, METRN, MEX3C, MGP, MGST3, MRPS16, MSL2, MSX1, MT1E,
MT1G, MT1H, MT1M, MX1, NDUFA3, NDUFB7, NES, NLRP2, NMU, NRCAM, NRIP3, NSG1, NXT2, OAT, OBSL1, OLFML3, ORM1, PDE8B, PDZD2, PEG3, PENK, PLA2G2A, PLAAT4, PLAC8, PLCB1,
PLK2, PLLP, PLSCR1, PLTP, POLR2I, PROM1, PRPS2, PRSS21, PSMD8, PTP4A1, PTX3, RAB29, RANBP9, RASGRP1, RBP1, REEP1, REEP5, RER1, RFK, RNASET2, RPA3, RSAD2, S100A10, SCRG1, SERPINA3,
SERPINA5, SERPINB1, SGK1, SLC16A1, SLC1A3, SLC26A2, SLPI, SNAI2, SNAP23, SOX9, SPARCL1, SPTBN1, SRC, SST, STAT6, SUB1, SULT1A1, SYNM, TF, TFPI, TM4SF4, TMOD1, TMSB15A, TMX4, TNFSF10,
TOX, TPD52L1, TPM4, TSPAN13, TSPAN31, UBE2M, UBE2S, UGT2B28, VCAM1, VPS37B, VTCN1, XAF1, YIPF5, YME1L1, ZBTB10, ZNF134, ZNF394, ZNF586

Down-regulated or lower (247):
ACO2 ACSL1 ADARB1 ADCY1 ADCY2 AFF1 AGR2 ALCAM ANK2 AP1G2 AREG ASAH1 ASCL1 ATP6V1D ATP8A1 AUTS2 BASP1 BAZ1B BID CADM1 CCL18 CCN1 CCN2 CCNB1IP1 CD27
CD36 CD55 CDH1 CDHR1 CDKN1A CDSN CEACAM5 CEACAM6 CELF2 CELSR1 CEMIP CHD8 CHGB CHN2 CLDN3 COL11A1 COL16A1 COL4A5 COTL1 CPNE1 CREB3L2 CRMP1 CSNK1E CST1 CST6
CTBP2 CTSC CTSL CTSV CYFIP2 CYP26A1 DACH1 DCLK1 DDX10 DDX17 DEGS1 DNAJC6 DPYSL3 DSC1 DSG1 DSP DST DTX4 EAF2 EGLN3 EGR3 EIF3D EIF3E ELANE ENAH
ERBB4 EREG FAAH FADS2 FAM174B FAM86B1 FARP1 FASN FBN2 FBP1 FEM1B FGF13 FMO1 FNBP1L FNTA FRY GAB2 GABBR1 GABRB3 GEM GGA3 GLB1L2 GMPR2 GNA14 GNAL
GOLM1 GPATCH8 GREM1 GSE1 HEPH HGF HMGB3 HMOX1 HOXA5 HOXB5 HOXC10 HPCAL1 HSPA6 HSPH1 IDI1 IGF2R IL20RA IMPA2 IPO13 IRF8 ITGB7 JADE1 KBTBD11 KCTD5 KIF5C
KRT1 KRT2 KRT20 KRT6A KRT7 LAMC2 LCE2B LMO3 LRIG1 MAF MAP6D1 MAP7 MBP MCF2L MEOX1 MICAL1 MICAL2 MICU2 MSLN MTCL1 NAV2 NCOR2 NEBL NKX2-1 NOX1
NR4A1 NR4A2 NSUN5 NTRK2 NTS NUMA1 NUP85 NVL OXA1L P4HA2 PAIP2B PBX3 PCCA PCDH9 PCLO PCSK1 PGR PIK3CD PLA2G15 PLCB4 PLEKHG3 PLS3 PLXNC1 PMEL PMS1
PON3 PPL PPME1 PRKCZ PTPRD PTPRN2 PXDN QPCT RAB25 RASSF2 RGS16 RNF167 RRM1 RTCB RUBCNL S100A7 SALL2 SCNN1A SCRN1 SEC11A SEL1L3 SELENOP SEMA3C SEMA5A SERPINB3
SERPINB4 SERPINB7 SERPINI1 SETD5 SFRP4 SFTPA2 SFTPB SLC16A6 SLCO4C1 SMPDL3A SPAG1 SPARC SPRR1A SPRR1B SPRR2B STC1 STRA6 STX1A SYT1 TACC2 TATDN2 TBX3 TFEB TFF1 TFF3
TFPI2 TLK2 TLR4 TMC6 TMEM184B TOX3 TPPP3 TRPS1 TUBB2A TUBB2B TUG1 TXNDC9 TYR TYRP1 UCP2 VANGL1 VCAN WDTC1 WIPI1 XPNPEP1 ZBTB18 ZMYM2
